Organism: Homo sapiens
Source: Enrichr library LINCS L1000 Chem Pert
Set type: genes differentially expressed after treatment with a drug or compound
Resource: https://clue.io/

Up-regulated or higher (85):
ZBTB35, YME1L1, ADH1B, FBLN1, FOSB, ENPP2, RHOBTB3, GPM6A, PON2, RGS5, HMGN5, FGFR3, ANOS1, LAMP3, MAP7, LTBP1, TMEM47, ABCA1, CTSZ, DMTF1, BACE2, PTPRC, CTSC, CXCL9, NTS,
IL6R, STC1, ETV1, IL13RA2, FMO2, CETN2, SHANK2, HGF, APLP2, CXADR, ADD3, XAF1, CYLD, ISYNA1, ATP2B1, LOC100170939, KRT19, EGFL6, TTC3, SELENOP, CFD, HSPB8, CSTA, CKB, SERPING1,
EGR1, COL4A5, BCL11A, COL4A6, BCHE, ALDH5A1, CPD, CRTAP, TYROBP, C7, NR4A2, KCNJ2, NEBL, ARHGAP32, ENPEP, DACH1, IFITM1, AQP1, METRN, PRKCB, MAPKAPK3, FOXF1, SEL1L3, PERP, CARMIL1,
FOLR1, MSRB2, CXCL10, TMEM158, SELENBP1, ZNF331, MAOA, MAN2B1, SMA4, SIK1

Down-regulated or lower (72):
ATP1B1, BIN1, BNIP3, CALML5, CCNA2, CCNB2, CD24, CD58, CDC20, CDC25B, CDC42EP3, CLTA, DCK, DNAJB1, FGB, FGG, FOSL1, FOXO1, GABRP, GINS1, GTPBP8, HMOX1, HOXA10, HSPA8, IDI1,
IVNS1ABP, KLK5, KRT14, LDLR, MARCKS, MKI67, MTUS1, NEFH, NFKBIA, NOP56, NRN1, NTRK2, NUP62, NXN, PACSIN3, PARP2, PAX8, PCLAF, PCNA, PFKP, PLK1, PLPP3, PNP, PSMG1, PUF60,
RAE1, RNPS1, S100A6, S100A7, S100A8, SCD, SLC16A3, SNRPB2, SPOCK1, SRGN, ST6GAL1, TIMM9, TUBB3, TXLNA, TYMS, UBE2C, UBE2I, USP1, USP22, VAPA, XBP1, YWHAH

Set: LJP007 HA1E 24H-CGP-60474-1.11
